Organism: Mus musculus (genes given as human orthologs)
Source: Harmonizome dataset GEO Signatures of Differentially Expressed Genes for Gene Perturbations
Set type: gene perturbation
Association: gene-gene associations by differential expression of gene A following perturbation of gene B
Measurement: gene expression by microarray

Increased expression (215):
ABCB10, ABHD16B, ACBD5, ACRBP, ADGRF5, ADM, AOC2, APCDD1, APCS, ARHGAP24, ASB8, BAG2, BAIAP2L1, BEND3, BMPER, BTBD3, CAP2, CBR4, CCN2, CD109, CD69, CDH13, CDH15, CDH2, CES5A,
CFAP65, CGNL1, CHMP2B, CHST7, CITED1, COL12A1, COLEC10, CRIM1, CRTAM, CUL9, DENND5B, DKK2, DLD, DMKN, DSP, DUSP1, DUSP3, ECT2L, EDN1, EFNA5, EFNB2, EIF4E2, ENDOD1, ENPP2, EPB41L5,
FAM133B, FAM135B, FAM20C, FAM43A, FASN, FGF9, FLCN, FLT1, FOXC2, FXYD5, GABBR2, GALC, GALNS, GARIN1B, GASK1A, GDF3, GK, GKN1, GMIP, GPN2, GPNMB, GRK6, GRPEL2, HBE1, HBS1L,
HCN4, HNRNPAB, HPD, HTR1A, IDI1, IK, INHBB, KANK4, KCNE3, KCNK10, KCNV2, KDM2B, LAMA5, LCORL, LHFPL4, LIPG, LOXL1, LPL, LRCH2, LRWD1, MAFF, MAL, MAN1A1, MAPKAP1, MCAM,
MFSD2A, MGP, MICU3, MOGAT2, MSH4, MSRB2, MTHFD2L, MTRR, MYMK, MYRFL, NAF1, NAV3, NCAN, NEDD9, NEO1, NIFK, NKX2-1, NLRP3, NME1, NMRAL1, NPBWR1, NPY1R, NSA2, NT5C1B, NUDT17,
OLIG2, OR13A1, OR2AP1, OR4D10, OR4D11, OR51B4, PCDHB1, PDGFD, PFKP, PGGT1B, PIP5K1B, PKNOX2, PNMA2, POFUT4, POPDC3, PPL, PPP1R17, PREX2, PRICKLE1, PRSS41, PRTG, PTCHD4, RALBP1, RASL11B, RGS12,
RGS2, RGS4, RHAG, RNF121, RNF122, RNF128, ROPN1, RPL18, SACK1F, SEH1L, SEMA3C, SERINC2, SEZ6, SFRP5, SH3RF2, SHISA6, SIPA1L2, SLC1A6, SLC24A1, SLC4A1, SLC6A17, SLCO1A2, SLFN12L, SMOC2, SOCS7,
SORT1, SPATA4, SPEM1, SRC, ST6GAL1, STC2, STOML3, SUSD4, TAF11, TEC, TENT5D, TERB1, TEX15, TFCP2L1, TFPI, TGFB2, TLL1, TMEM171, TMEM215, TMEM45B, TMPRSS7, TNFRSF8, TNNC2, TSLP, TTC21A,
TTC9, TUBA4A, TXK, UCHL1, UGT2B7, UPK3A, UQCR10, VAV3, VSIG10, WNT2, WNT5A, ZC3H7B, ZDHHC2, ZNF449, ZNF521

Decreased expression (256):
ABCA5, ABCD2, ABLIM1, ACADM, ACY3, ADAM8, ADAP2, ADGRE1, ADTRP, AFAP1L2, ALDH1L2, ALDH3B1, ALDH6A1, AMFR, ANGPT1, ANKDD1B, ANKH, ANKRD33B, AOC3, APBB1, APOBEC1, AQP1, ARHGEF19, ARHGEF9, ARRDC4,
ASB11, ASGR2, ASIP, ASPN, ATP5F1C, BACE2, BCO2, BFSP2, BLVRB, BRAT1, CA13, CA6, CALB1, CASP4, CBR3, CCDC85A, CCL13, CCRL2, CDC42SE1, CDH1, CDH9, CDHR3, CDKN2B, CEP19, CHRNA2,
CIAO2B, CLCN1, CLEC11A, CLIP4, CNPY1, COTL1, COX4I1, CRABP2, CRIP1, CRYL1, CSAD, CSRP2, CTH, CTHRC1, CX3CL1, CXCL10, DDIT4L, DDOST, DDX41, DECR1, DHRS7, DMXL2, DNAH7, DYSF, DYTN,
E2F5, ECM1, EDIL3, EEF1A1, EEFSEC, EFEMP1, EGR1, ELOVL7, EMB, ENPP4, EPHB6, EXOSC5, FAM229B, FETUB, FMOD, FNBP1, FSD1, G6PC3, GALNT9, GAS2, GEM, GPR33, GUCY2C, H3C1, HAL,
HAS2, HEBP2, HGF, HMGCLL1, HOXB6, HS1BP3, HTR4, IFI35, IFI44, IFIT1B, IFT122, IGDCC3, IGFBP4, IGSF10, IL13RA1, IL18RAP, IL1R1, IL33R, IL6R, IL7, ISG20, JAG2, KCNA2, KCNG4, KCTD14,
KDM7A, KHDRBS3, KYAT3, LAMA2, LBP, LGALS9B, LGI3, LRRC4C, LRRCC1, LSAMP, LXN, LYNX1, MAD2L1, MANBA, MEIG1, MIMS2, MLH3, MME, MMP9, MRC2, MS4A3, MYO1B, MYOC, NARF, NAT9,
NAXE, NDN, NETO2, NEUROD4, NFKBIE, NMU, NOP14, NQO1, NUDT18, NUDT5, OR4D1, OR51S1, OR8J3, OSR1, OTOR, OTX2, PCBP3, PCK2, PCSK5, PENK, PERP, PFN1, PGS1, PINK1, PLA2G7,
PLAT, PLEKHG4, PLP1, POSTN, PPP2CA, PRAP1, PRSS16, PRUNE2, PSME1, PTN, RAB19, RAB3IL1, RACGAP1, RANGRF, REC8, RHBG, RIPK3, RPL8, RRAD, RRAS, RTF2, RTN4RL2, S100A16, S1PR3, SAMD9L,
SAR1B, SBK2, SERPINB1, SESN1, SFRP2, SHISA7, SLC16A4, SLC18B1, SLC2A9, SLC43A3, SLC46A1, SLC5A7, SLC7A11, SNX32, SOST, SPOCK2, ST13, STAB1, STRA8, SULF2, SULT1C2, SYNM, SYNPO2, SYNRG, SYT12,
TCP11L2, TDRD9, TES, TFF2, TGFBI, TGM5, THBS3, TMEM108, TMEM176A, TMEM176B, TMEM53, TRAPPC3L, TRIB3, TRIM42, TRIM5, TRIML1, TRUB1, TXNIP, VGF, VLDLR, VWA5B1, WIPF2, YPEL3, YWHAQ, ZCCHC7,
ZFAND1, ZMYM2, ZNF286A, ZNF518A, ZNF569, ZNF585A

Set: Fbxl10_OE_GSE34691_579_mouse_fibroblast cell line
Study: GSE34691
Link: http://www.ncbi.nlm.nih.gov/geo/query/acc.cgi?acc=GSE34691
